Organism: Homo sapiens
Source: Harmonizome dataset LINCS L1000 CMAP Signatures of Differentially Expressed Genes for Small Molecules
Set type: small molecule perturbation
Association: gene-small molecule associations by differential expression of gene following small molecule perturbation
Measurement: gene expression by L1000 assay

Increased expression (89):
1060P11.3, ACKR3, ACTL6A, ADGRF5, ADH1B, ANOS1, AP2M1, AREG, ARMCX1, ATP1A2, BLVRB, C1QA, C1QB, CARMIL1, CCND2, CD163, CD36, CDKN2A, CDKN2C, CHAC1, CHMP4A, CYP4B1, DENND2D, DIPK1A, DIXDC1,
DKK3, DPYSL2, ECM1, EDNRA, EIF2B5, ETS2, ETV5, FILIP1L, FUT8, G0S2, GNA15, GPM6A, GPM6B, GSTZ1, HBD, HMGN5, IDO1, IER5, IGHM, IL13RA2, ITGA3, JCHAIN, LAMB3, LMO3, LUM,
MCCC1, MGLL, MICAL2, MME, MT1F, MZT2B, NMU, NOTCH1, NR2F1, NTS, PAPSS2, PCSK1, PDPN, PDZD2, PLK2, PLTP, POLR2H, PPOX, PPP1R13B, PRKCI, PSMD2, PXDN, RARRES2, SELENBP1, SLC75A1,
SNAI2, SSBP2, ST3GAL5, STAB1, SYBU, TFRC, TMEM158, TRD, TRDV3, TSC22D1, TYROBP, VSIG4, ZFP36L1, ZNF160

Decreased expression (59):
- ADD3 (adducin 3)
- ATP6V0E2 (ATPase H+ transporting V0 subunit e2)
- AZGP1 (alpha-2-glycoprotein 1, zinc-binding)
- C2CD2 (C2 calcium dependent domain containing 2)
- CASP2 (caspase 2)
- CD24 (CD24 molecule)
- CHPT1 (choline phosphotransferase 1)
- COL15A1 (collagen type XV alpha 1 chain)
- CRIP1 (cysteine rich protein 1)
- CYBA (cytochrome b-245 alpha chain)
- DEFB1 (defensin beta 1)
- DHRS2 (dehydrogenase/reductase 2)
- EIF2AK2 (eukaryotic translation initiation factor 2 alpha kinase 2)
- EIF2S3 (eukaryotic translation initiation factor 2 subunit gamma)
- EIF4B (eukaryotic translation initiation factor 4B)
- EMP3 (epithelial membrane protein 3 (MAM blood group))
- F5 (coagulation factor V)
- FLNB (filamin B)
- GATM (glycine amidinotransferase)
- HOXC6 (homeobox C6)
- HS3ST1 (heparan sulfate-glucosamine 3-sulfotransferase 1)
- IFI44 (interferon induced protein 44)
- IFI44L (interferon induced protein 44 like)
- IFI6 (interferon alpha inducible protein 6)
- IFIT1 (interferon induced protein with tetratricopeptide repeats 1)
- IL1R2 (interleukin 1 receptor type 2)
- IL1RN (interleukin 1 receptor antagonist)
- KIF5C (kinesin family member 5C)
- LTF (lactotransferrin)
- LY75 (lymphocyte antigen 75)
- LYST (lysosomal trafficking regulator)
- MAPT (microtubule associated protein tau)
- MMP12 (matrix metallopeptidase 12)
- NQO1 (NAD(P)H quinone dehydrogenase 1)
- OAS1 (2'-5'-oligoadenylate synthetase 1)
- PEBP1 (phosphatidylethanolamine binding protein 1)
- PGAM1 (phosphoglycerate mutase 1)
- PRAME (PRAME nuclear receptor transcriptional regulator)
- PSMD10 (proteasome 26S subunit, non-ATPase 10)
- S100A10 (S100 calcium binding protein A10)
- S100A7 (S100 calcium binding protein A7)
- SELL (selectin L)
- SEPHS1 (selenophosphate synthetase 1)
- SINHCAF (SIN3-HDAC complex associated factor)
- SLC2A10 (solute carrier family 2 member 10)
- SLC2A3 (solute carrier family 2 member 3)
- SORD (sorbitol dehydrogenase)
- SRC (SRC proto-oncogene, non-receptor tyrosine kinase)
- SRGN (serglycin)
- STAT1 (signal transducer and activator of transcription 1)
- STC2 (stanniocalcin 2)
- SVIL (supervillin)
- TCN1 (transcobalamin 1)
- TFF1 (trefoil factor 1)
- TFF3 (trefoil factor 3)
- TNFRSF11B (TNF receptor superfamily member 11b)
- VAT1 (vesicle amine transport 1)
- VIM (vimentin)
- ZNF586 (zinc finger protein 586)

Gene set: BRD-K04363266_-666_HEPG2_6.0_h_10.0_um
